# Flutamide_NCI-H2347

Organism: Homo sapiens
Source: Harmonizome dataset Tahoe Therapeutics Tahoe 100M Perturbation Atlas
Set type: drug perturbation
Association: gene-drug perturbation associations by differential expression of gene following drug perturbation
Measurement: gene expression by RNA-seq

Flutamide perturbation in NCI-H2347 cell line (Tahoe Therapeutics)

Increased expression (100):
ERO1A NDRG1 FN1 NAMPT RNF145 TSC22D2 UBA6 LAMC2 ELL2 RBPJ MAP4K5 ITGB1 TFG GPRC5A MARCHF6 BNIP3L ASPH DHX15 EEF2 HIF1A MAL2 LAMB3 KMT2E HMGA1 SREK1
RASA2 NUP58 NPEPPS CCNL1 USP3 YTHDC1 PTPN12 NCKAP1 SEMA3B CALR UGCG FHIP1A ATP1B1 ELF3 ADAM9 ARRDC3 COPA NFKBIZ TACSTD2 ANXA1 ATP13A3 KLF6 FAM162A CTNNB1 MSMO1
RTN4 CD46 S100A6 SEMA3A CDC73 RAD23B WAC CLDN4 POTEF SEC23A DHX9 PRRC1 NEK7 SLMAP MATR3 SCD PPP2R2A QKI CPNE8 FERMT2 CDK17 ABI1 RIOK3 PTBP2 MXD1
FAM13A PLAUR NRIP1 VAPA ANXA5 LRRFIP2 FTH1 SMURF1 MIER1 UBE2D3 PTP4A2 WTAP RAB6A PATL1 RRAS2 G2E3 MYO6 KDM6A FOXJ3 B4GALT5 MEF2A B3GNT5 EPS8 BHLHE40 MMAB

Decreased expression (100):
- SAMD4A (sterile alpha motif domain containing 4A)
- LPP (LIM domain containing preferred translocation partner in lipoma)
- HSP90AA1 (heat shock protein 90 alpha family class A member 1)
- ZSWIM6 (zinc finger SWIM-type containing 6)
- PTMA (prothymosin alpha)
- PARP14 (poly(ADP-ribose) polymerase family member 14)
- AHNAK (AHNAK nucleoprotein)
- LIMCH1 (LIM and calponin homology domains 1)
- EXT1 (exostosin glycosyltransferase 1)
- EFNA5 (ephrin A5)
- NAV2 (neuron navigator 2)
- GOLGB1 (golgin B1)
- FBXO32 (F-box protein 32)
- SQSTM1 (sequestosome 1)
- CANX (calnexin)
- RAI14 (retinoic acid induced 14)
- IFI16 (interferon gamma inducible protein 16)
- VCL (vinculin)
- ZBTB20 (zinc finger and BTB domain containing 20)
- ENO1 (enolase 1)
- CCND1 (cyclin D1)
- RNF213 (ring finger protein 213)
- DYNC1H1 (dynein cytoplasmic 1 heavy chain 1)
- DDX60 (DExD/H-box helicase 60)
- MX2 (MX dynamin like GTPase 2)
- PDLIM5 (PDZ and LIM domain 5)
- MX1 (MX dynamin like GTPase 1)
- TEAD1 (TEA domain transcription factor 1)
- MAP3K13 (mitogen-activated protein kinase kinase kinase 13)
- ARHGEF3 (Rho guanine nucleotide exchange factor 3)
- STAT1 (signal transducer and activator of transcription 1)
- DDX60L (DExD/H-box 60 like)
- SEC31A (SEC31 homolog A, COPII component)
- RPS6 (ribosomal protein S6)
- NUFIP2 (nuclear FMR1 interacting protein 2)
- PLSCR1 (phospholipid scramblase 1)
- TTC3 (tetratricopeptide repeat domain 3)
- ARHGAP20 (Rho GTPase activating protein 20)
- FNIP1 (folliculin interacting protein 1)
- ALCAM (activated leukocyte cell adhesion molecule)
- EIF2AK2 (eukaryotic translation initiation factor 2 alpha kinase 2)
- ARHGAP5 (Rho GTPase activating protein 5)
- RIGI (RNA sensor RIG-I)
- ETV6 (ETS variant transcription factor 6)
- TPM4 (tropomyosin 4)
- SP100 (SP100 nuclear body protein)
- PGBD5 (piggyBac transposable element derived 5)
- AGAP1 (ArfGAP with GTPase domain, ankyrin repeat and PH domain 1)
- RBM47 (RNA binding motif protein 47)
- MYO1E (myosin IE)
- TMSB10 (thymosin beta 10)
- KRT7 (keratin 7)
- MAML2 (mastermind like transcriptional coactivator 2)
- SMAD3 (SMAD family member 3)
- ASH1L (ASH1 like histone lysine methyltransferase)
- DSPP (dentin sialophosphoprotein)
- RPLP1 (ribosomal protein lateral stalk subunit P1)
- PALLD (palladin, cytoskeletal associated protein)
- RPL34 (ribosomal protein L34)
- AP3B1 (adaptor related protein complex 3 subunit beta 1)
- RAD51B (RAD51 paralog B)
- ZC3HAV1 (zinc finger CCCH-type containing, antiviral 1)
- IFIH1 (interferon induced with helicase C domain 1)
- KDM2A (lysine demethylase 2A)
- LMNA (lamin A/C)
- INTS6 (integrator complex subunit 6)
- GRB10 (growth factor receptor bound protein 10)
- RPL19 (ribosomal protein L19)
- MCL1 (MCL1 apoptosis regulator, BCL2 family member)
- SVIL (supervillin)
- HDLBP (high density lipoprotein binding protein)
- H1-0 (H1.0 linker histone)
- CTBP2 (C-terminal binding protein 2)
- DST (dystonin)
- FBXO34 (F-box protein 34)
- CUX1 (cut like homeobox 1)
- SAMD12 (sterile alpha motif domain containing 12)
- SCFD1 (sec1 family domain containing 1)
- ATXN1 (ataxin 1)
- ISG15 (ISG15 ubiquitin like modifier)
- IFIT3 (interferon induced protein with tetratricopeptide repeats 3)
- APLP2 (amyloid beta precursor like protein 2)
- AHNAK2 (AHNAK nucleoprotein 2)
- PATJ (PATJ crumbs cell polarity complex component)
- RRBP1 (ribosome binding protein 1)
- INPP4B (inositol polyphosphate-4-phosphatase type II B)
- PPP2R3A (protein phosphatase 2 regulatory subunit B''alpha)
- CDK13 (cyclin dependent kinase 13)
- IFI27 (interferon alpha inducible protein 27)
- TAOK1 (TAO kinase 1)
- PTPRK (protein tyrosine phosphatase receptor type K)
- RPS24 (ribosomal protein S24)
- TBCA (tubulin folding cofactor A)
- TIMP2 (TIMP metallopeptidase inhibitor 2)
- PKM (pyruvate kinase M1/2)
- RAB7A (RAB7A, member RAS oncogene family)
- BPTF (bromodomain PHD finger transcription factor)
- RPL5 (ribosomal protein L5)
- EEF1D (eukaryotic translation elongation factor 1 delta)
- AFF1 (ALF transcription elongation factor 1)
